Set: Representing phosphoproteomic phosphopeptides phosphorylation highest, PMC4489790 (Table1)
Species: Homo sapiens
Database: Enrichr library Table Mining of CRISPR Studies
Study: PMC4489790
Set type: hits from tables of published CRISPR screens

Genes (42):
- AKT1S1 (AKT1 substrate 1)
- ARHGEF17 (Rho guanine nucleotide exchange factor 17)
- BRAF (B-Raf proto-oncogene, serine/threonine kinase)
- DDI2 (DDI proteasomal shuttling factor 2)
- DDX17 (DEAD-box helicase 17)
- DHX36 (DEAH-box helicase 36)
- DNAJC2 (DnaJ heat shock protein family (Hsp40) member C2)
- EIF4B (eukaryotic translation initiation factor 4B)
- GSK3B (glycogen synthase kinase 3 beta)
- GTF2F1 (general transcription factor IIF subunit 1)
- H2BC21 (H2B clustered histone 21)
- HNRNPL (heterogeneous nuclear ribonucleoprotein L)
- IWS1 (interacts with SUPT6H, CTD assembly factor 1)
- KPNA2 (karyopherin subunit alpha 2)
- LMNA (lamin A/C)
- NDRG1 (N-myc downstream regulated 1)
- NDRG3 (NDRG family member 3)
- NKRF (NFKB repressing factor)
- NSD2 (nuclear receptor binding SET domain protein 2)
- PDCD4 (programmed cell death 4)
- PFKFB2 (6-phosphofructo-2-kinase/fructose-2,6-biphosphatase 2)
- POM121 (POM121 transmembrane nucleoporin)
- POM121C (POM121 transmembrane nucleoporin C)
- RANBP3 (RAN binding protein 3)
- RFC1 (replication factor C subunit 1)
- RNF19B (ring finger protein 19B)
- RNF20 (ring finger protein 20)
- RPS6 (ribosomal protein S6)
- SETD1A (SET domain containing 1A, histone lysine methyltransferase)
- SLBP (stem-loop histone mRNA binding protein)
- SP100 (SP100 nuclear body protein)
- SRRM2 (serine/arginine repetitive matrix 2)
- TAF3 (TATA-box binding protein associated factor 3)
- TCF3 (transcription factor 3)
- TCOF1 (treacle ribosome biogenesis factor 1)
- TPX2 (TPX2 microtubule nucleation factor)
- TRIT1 (tRNA isopentenyltransferase 1)
- UBR4 (ubiquitin protein ligase E3 component n-recognin 4)
- UIMC1 (ubiquitin interaction motif containing 1)
- YAP1 (Yes1 associated transcriptional regulator)
- ZNF217 (zinc finger protein 217)
- ZNF384 (zinc finger protein 384)
